Gene set: Mrtf Srf Cap2-Dependent Delays GSE125603 1
Species: Mus musculus
Database: Enrichr library RNAseq Automatic GEO Signatures Mouse
Study: GSE125603
Set type: genes differentially expressed between conditions of a GEO RNA-seq study

Up-regulated or higher (249):
Spp1, Rexo2, Hr, Mybpc2, Akip1, Lman1l, Ccn5, Pdlim7, Selenom, Tmed3, Syndig1, Pbp2, Tspo, CCL21C, Ace, Myh8, Adamtsl2, Cd63, Cela1, Mthfd2, Rab4b, Jpt1, Slc1a1, 2200002D01Rik, Synm,
Des, Efhd2, Ccn2, Prrx2, Ccn4, Gadd45g, Ift43, Ca11, Fstl3, Anapc15, Dap, Dstn, Pold4, Dnai1, Fstl1, Ccl8, Cilp, Tent5b, Slc16a3, Avpi1, Acta1, Myl9, Shisa4, Casq1, Scx,
Mfap5, Fzd2, Jsrp1, Enpp1, Kif1a, Loxl3, Sardh, Dbn1, Lrrn2, Cnn2, Pamr1, Sh3bgr, Frem1, Krt18, Tnni2, Srpx2, Synpo2l, Cx3cl1, Mfap4, Pdlim3, Ptgr1, Atp6v1g2, Smad6, Nelfe, Tmem176b,
Dapk2, Adap1, Comtd1, Tspan17, Serpinh1, Faap20, Myl1, Gask1b, Lgals3, Adamts8, Pak3, Gpx3, Itgbl1, Loxl1, Ltbp2, Iah1, Gm11627, Cltb, Nrip3, Eno1, Gpx8, Col1a2, Tnmd, Cfap91, Thbs4,
Pfn1, Sfrp2, Timp1, Pcolce, Smpx, Chodl, Creb3, Slc39a13, Ptprn, Hbegf, Chi3l1, Panx1, Arnt2, Gm19426, Uchl1, H2-T22, Ssc5d, Sprr1a, Col8a2, Ankrd23, Lrp8, Enah, Postn, Rhod, Mgat5b,
Msrb1, Mrpl33, Chpf, Bbln, Pmepa1, 1500009L16Rik, Gnao1, Pfkp, Gdf15, Ccdc68, Tmem167, Vkorc1, Adcy5, Rbp1, Comp, Etv4, Sparc, Rras, Tnfrsf12a, Ca9, Fbn1, Calhm5, Serpina3n, Fibin, Rtn4,
Col22a1, Serpinf1, Dact3, Tmem97, Cox19, Hspa1l, Enho, Prkag2, Ngef, Tgfb3, Rasl11b, Cyb5r3, Serf1, Apod, Rxfp1, Zbtb47, Plekho1, Lbp, Nkd2, Igfbp7, Serpinb1c, Rasgef1a, Nppb, Dok5, Qsox1,
Bend6, Mmp23, Map1a, Tox3, Cda, Lsp1, Unc5b, Slc1a4, Ptk2b, Cib1, Islr, 1110065P20Rik, Phlda3, Tubg2, Nppa, St14, Smarcd3, Col9a2, Tnnt3, Srxn1, Tgfb2, Ier3, Fam20c, Myl4, Trnp1,
Nupr1, Nmrk2, Adamts2, Arhgdig, Acsbg3, Ankrd1, Crlf1, Uck2, Haghl, Ifi27l2b, Ccdc136, Grk5, Itgb5, Acta2, Col1a1, Svep1, Meox1, C1qtnf6, Dio2, Dpysl3, Rsph1, Tnc, Col8a1, Actn4, Impdh2-ps,
Mgp, Bgn, Otulin, Ubxn1, Myc, Nol3, Tmem98, Ptms, Shisal1, Padi4, Ddr1, Emp1, Ackr4, Lrrc75a, Cst3, Nrtn, Frzb, Cav3, Scn1b, Col11a1, Tax1bp3, P4hb, S100a4, Tubb3

Down-regulated or lower (250):
9930111J21Rik2, A530016L24Rik, Abca4, Abca6, Abhd18, Acaa2, Acacb, Acot1, Acsm5, Adamts7, Adap2, Adhfe1, Adnp, Agtr1a, Ahr, Akr1c14, Aldh5a1, Aldh9a1, Alox5, Amy1, Ano1, Ano10, Ap4e1, Apbb1, Apex2,
Aqp7, Aqp8, Arhgap42, Asb14, Avpr1a, B3gnt2, BC067074, Bckdhb, Bcl7a, Btbd3, Cacna1s, Cap2, Ccdc141, Cd28, Cecr2, Cep128, Clcn1, Clec18a, Cmtm8, Cngb3, Cnst, Cobll1, Colgalt2, Cpeb3, Crat,
Ctnnal1, Cubn, Cxadr, D2hgdh, D7Ertd443e, Dbt, Dcakd, Decr1, Dele1, Dennd1b, Dgke, Dhcr7, Dhodh, Dipk2b, Dixdc1, Dnaaf9, Dnmbp, Dock4, Gpt, Dsc2, Dsg2, Ech1, Eepd1, Efnb3, Egf,
Egflam, Ehhadh, Elp1, Enpep, Ephb1, Etfbkmt, Fah, Fbp2, Fdft1, Fgd4, Fitm1, Fkbp4, Gabpa, Gal3st2c, Galnt7, Gcdh, Gfra1, Gm10778, Gm14387, Gm17132, Gm28437, Gm31663, Gm4956, Gm6445, Gm8113,
Gm826, Gnb3, Gnmt, Gpcpd1, Gpr22, Gramd1b, Grm1, H2-T24, Hars2, Has3, Herc1, Hrc, Hspa12a, Idh2, Igfals, Il15, Immp2l, Impa2, Itk, Itsn2, Kcnv2, Khnyn, Klhl33, Klhl38, Lama5,
Lgi1, Lgi3, Lifr, Lingo3, Lpl, Lysmd4, Lyst, Magix, Map3k1, Map3k3, Map3k5, Mapk14, Mitf, Mme, Mpped2, Mttp, Myo5c, Myot, N4bp2, Nadk2, Nr1d2, Nr2c2, Ogdhl, Or5m3b, Osbp2,
P2ry1, Pank1, Pcdhga10, Pcdhgb1, Pcdhgb5, Pde10a, Pde1c, Pde4d, Pex11a, Pfkfb1, Phlpp1, Pigh, Pitpnc1, Pkd2l2, Plbd1, Plin3, Plk5, Plscr5, Plxnb3, Pm20d1, Pogk, Poln, Ppfibp2, Ppip5k2, Ppp1r9a,
Ppp2r3a, Pptc7, Prickle1, Prkab1, Prkcq, Prkd1, Prr14l, Qsox2, Rapgef5, Rasgrp3, Rbfox1, Ret, Ric8b, Ripor2, Rpl3l, Scara5, Scn10a, Sec61a2, Setx, Sh2d4a, Slc16a12, Slc22a5, Slc25a20, Slc25a22, Slc25a34,
Slc25a42, Slc2a12, Slc36a2, Slc37a2, Slc40a1, Slfn5, Smco1, Snai3, Sned1, Sorbs1, Sord, Spen, Sprtn, Stard13, Stard8, Strit1, Synj2, Tbc1d4, Tcaim, Tcp11l2, Tmeff1, Tmem131, Tmem150c, Tmem171, Tmem179,
Tmem245, Tmem82, Tmod4, Tppp, Ttc7, Ttll1, Tuba4a, Ucp3, Ung, Vldlr, Whrn, Wnk2, Yipf7, Zbed6, Zbtb11, Zfp1009, Zfp128, Zfp366, Zfp445, Zfp62, Zfp869, Zfp874b, Zfp879, Zfp966, Zfp970
